Organism: Homo sapiens
Source: CM4AI KOLF21J CRISPRi Gene Perturbation Atlas, Harmonizome

Up-regulated genes (243):
TAS2R3, STKLD1, RETNLB, BICRAL, RPS5, SPTBN1, BAD, PRB2, TPBGL, REC114, TMEM17, PTGDS, HMX3, RTP3, CLPTM1, WFDC9, EFCAB8, VWF, LSMEM1, C2orf68, SLC30A10, NOTCH4, NR1I2, PDGFA, TMED6,
PROC, RNF170, PCDHGA5, COL9A2, MEIKIN, AZU1, SLC22A14, SLC16A11, PSMA1, CYP2R1, ITGAL, OPN1SW, PTGER2, TRAM2, GJD3, BTNL2, ANXA8, DRD5, PRDM6, HBZ, OS9, TP73, PLGLB1, TSKS, ZNF575,
SNRPC, PSKH2, LY9, MAGED4, NXPH4, ERVV-2, NDRG1, P2RY2, GSDMA, MYL10, GLYATL1B, RAMP3, MUSK, GSTT2, CD27, MIXL1, FAM161B, CFAP45, AKR1C2, TCEANC, GLIPR1L2, ENSA, MAMLD1, ART4, SIGLEC16,
AMER2, SLC7A6OS, SLC10A3, MUC22, CYP3A4, ZSCAN9, SPEF1, MAP3K2, MYO7A, LILRB3, C1GALT1C1L, SDSL, CAPNS2, MRC2, TCTN1, FYB2, DDC, P2RX2, BSG, TMT1B, PPP1R16A, GRIN2C, LSM3, ZIC1, WDR76,
OVCH1, ALK, AIFM3, SDR16C5, CATSPERZ, TXNDC5, CEACAM8, GIMAP2, PEX10, PARP10, BTBD18, CDH26, EXOC3L4, ALX1, TMEM40, SLC30A2, KCNA7, FAT4, PCDHA13, VWA5B2, SLC39A12, KCNIP3, POTEF, RGPD4, SHISA7,
ADAMTS9, CCNA1, ZC3H11B, PADI3, ILDR2, PRSS33, PNLIPRP2, GPR33, GABRR2, RPL7, SLFN14, DLEC1, LEP, OR52N2, NACA, TEKTIP1, SLC16A4, CLIC5, SPTBN5, PDE6A, ATP5MK, ALDH8A1, RHOU, CRLF2, IAPP,
SLC25A41, PDCD2L, ZCCHC2, CHD5, KCNJ2, RHOJ, NLRP1, GAB3, PYROXD2, NOTO, PHACTR3, TMEM150B, TIGD3, IRF5, KCND3, CLEC20A, HCN2, CFL1, DZANK1, GET4, CEP20, CFAP184, VSIG2, CYP2F1, MYO16,
RPL8, GDPD5, MPZ, ODAD1, ITGBL1, TACSTD2, TNFSF9, VMP1, FGF18, SLC5A7, HTRA4, TMEM278, IFITM1, ACKR3, AANAT, CYP4Z1, GSTM4, HCK, SMIM35, BDKRB2, COPZ2, STOML2, AMH, DLX4, LY6G6D,
RASD2, NWD1, MUC16, BAIAP3, CYP17A1, SNU13, PLVAP, CPED1, TMEM238L, ACTL8, SPINK7, CCL5, VIL1, IDH3G, SCRT2, MUC13, NOXRED1, NRTN, RGPD1, AHSG, GALNT4, REP15, C1QTNF2, ATP2B3, ASB14,
PSCA, HEPHL1, PPCDC, TMEM225B, PTPN7, CD300A, UBE2QL1, USP50, CSTL1, NME1, RIIAD1, CEACAM5, SERPINE3, TNNI1, ANTXRL, ANK3, HGF, CLCNKB

Silenced gene: DDX23
